Organism: Homo sapiens
Source: Enrichr library HDSigDB Human 2021
Set type: gene signatures collected for Huntington's disease research
Resource: https://www.hdinhd.org/

Genes (310):
NAP1L5, TMTC1, TOB1, TYW5, DCAF12L2, ZNF506, RBM25, BICD2, CR1, ANO6, DPF2, GUF1, ZNF722, CUTALP, FUNDC2, RPS4X, NARF, CTPS2, MTM1, PKIB, RAP2C, CMC4, USP9X, AKR1C4, ZXDB,
MCTS1, SLC60A2, MAGT1, GDI1, ZMAT1, ANKLE1, MED14, NLRP7, SRY, RASEF, SLC2A14, TLN1, UBE2A, MEIS3, THNSL1, MBD3, GPN2, TSC22D2, USP11, FOXN3, RTL8C, PRR14L, AKR1C2, MMGT1, UBE2Q1,
CR1L, NLRP2, KLF7, ZNF679, NEXN, HLA-DRB4, EIF1AX, EPRS1, RBMX2, RGMB, SERINC3, CHIC1, KLHL34, RRP7BP, SOHLH2, LAGE3, RAB9A, SCML2, RTL8B, ZNF248, PPP1R15A, GRB10, METTL21A, DYNC1LI2, EIF5AL1,
LAMP2, SHANK2, CPNE3, TMEM245, MEIS3P2, TRAPPC3, ALDH9A1, RNF113A, RHOD, CHCHD2P9, PDSS2, PHF6, DCAF12L1, OCRL, NPFFR2, NAP1L3, DHX9, YIPF6, ELF4, XIAP, ITGB1BP1, BIRC8, PHOSPHO2, RAE1, CYLD,
PSMD5, ZDHHC9, MARCHF8, DLG3, FBXO5, LRAT, SLC36A1, ZXDA, MIX23, QDPR, ANKEF1, SAT1, EIF5A, C1GALT1C1, PRICKLE1, PDHA1, OLFML3, LINS1, CHCHD2, KLHDC10, ARMCX6, LAMP3, PEG3, PRDX4, TTC32,
ASTE1, PCSK9, CCNQ, DDB2, ZFYVE21, ARMCX7P, KTI12, ZGRF1, HSD17B10, ZNF354C, TMEM151B, TRIM9, STAG2, AMMECR1, RNF128, SSX2IP, DDX3Y, PABIR2, SLC16A2, COA7, SETD3, AKR1C3, PTER, SLC2A3, USP36,
USP31, MID2, RP2, MOSPD1, NHS, RTL8A, UPF3B, MEG3, IDH3G, SLC39A4, NFATC2IP, MORF4L2, RET, SSR4, PHKA2, CGNL1, IDS, ZMYND8, CALCA, RPL36A, YBEY, TMEM164, ATP5MJ, PPP1CB, ZNF735,
SEC23B, TCEAL1, RPL10L, ACAA2, DHRS7B, MANEAL, FKBP1A, CHURC1, RRP7A, NANP, DNAJC15, STEAP2, TFE3, DENND2B, CLCN4, PXMP4, EOLA1, PSPH, RPS6KA3, ZNF786, TCEAL9, CDK16, PATJ, PCSK5, UTY,
NKAP, GSPT2, KLHDC7A, AKR1C1, THOC2, PDCD6, PTCHD1, SLC1A6, PTPRN2, NLGN4Y, DNAJC21, RAPH1, PRKX, EIF1AY, MAP9, GEMIN8, MECP2, PRKY, CLK4, FAM199X, ECRG4, FEM1A, RLN2, ALDH7A1, NTPCR,
GGA2, FKBP1C, ZNF605, MRPS10, PIR, WDR90, TIMM8A, MEIS3P1, PDP1, SLC10A3, ATP6V1E2, ZFX, GLA, NQO2, GDF11, KDM5D, FAM50A, ARL2BP, NBDY, FHL1, PDZD11, KIF4A, PCDHB2, VAMP7, JADE3,
PEX6, APOOL, IAH1, ELL2, UBL4A, RAB39B, FANCD2, ARG2, SLC35A2, CCDC169-SOHLH2, CCHCR1, GPM6B, ESD, ERCC6L, ZP3, ZNF878, BCLAF3, EOLA2, IGSF1, VBP1, SH3KBP1, PSMD10, APOO, MOSPD2, HLA-DRB1,
FAM117B, NLGN4X, XK, NDUFB11, HLA-DRB3, ATP11C, USP9Y, FAM3A, NRG3, PDK3, WARS2, RLN1, PIN4, RRAGC, OGT, RDH13, TRIM45, MTMR1, BCAP31, CTSB, STEEP1, CHRDL1, NIPA1, TAB3, GSTT1,
DDX17, ZNF486, OFD1, ABCB6, SMIM3, PHYKPL, HLA-DRB5, KIF4B, ENAH, MEGF8

Gene list: Expression In VUB01 Vs VUB03 hESCs GSE7179
Study: GSE7179
